Organism: Homo sapiens
Source: Enrichr library LINCS L1000 Chem Pert
Set type: genes differentially expressed after treatment with a drug or compound
Resource: https://clue.io/

Up-regulated or higher (52):
BBLN, BEX3, C2CD5, CAMK2N1, CASP1, CDKN1A, CDKN2C, CHAC1, CHI3L1, CREG1, CSRP1, CSTA, CTSK, DDIT4, DNAJC12, FBN2, FCGBP, FDXR, FGFR3, FTH1, GAS1, GDF15, GPM6B, HOXA5, HSD17B11,
IFIH1, IFITM1, LAPTM4B, LCN2, NUPR1, NUSAP1, P4HTM, PDGFRL, PEX11A, PHGDH, PLAAT4, PPOX, PRKAR2B, PSMB8, RFX5, RGS2, RHOBTB3, SEL1L3, SELENOP, SFN, SNHG32, SULT1A1, TMEM106C, TMT1A, TRIM14,
WLS, XIST

Down-regulated or lower (73):
ARF4, ARHGAP29, AZGP1, BASP1, BNIP3, CD200, CD24, CDA, CDC42EP3, CORO1C, CXCL12, CYCS, DACT1, DCN, DDX3Y, DNAJB1, EFNB2, EIF1AY, EIF5A, EPHA3, FGG, FHL2, FOSL1, GLIPR1, GRB10,
GRB14, HK1, IER3, IGFBP3, IGHM, IGL, INHBA, ITM2A, JMJD6, KDELR2, KDM5D, LAMP1, LOX, LTBP2, LUM, MARCKS, MYB, MYL9, NRN1, OXSR1, OXTR, PALLD, PCOLCE2, PFKP, PGK1,
PHLDA2, PLIN2, PLOD2, PMEPA1, POSTN, PRKAG2, PRSS23, RCAN1, RPS4Y1, SCGB2A2, SERPINE1, SMAD7, SYNCRIP, TFAP2B, TFPI, THBS1, TIMP3, TM4SF1, TPM1, TPM4, UAP1, UCHL1, ZBTB18

Gene list: LJP009 HA1E 24H-dasatinib-10
